CPC002 HA1E 24H-nortriptyline hydrochloride-10.0
Homo sapiens, Enrichr library LINCS L1000 Chem Pert

Set type: genes differentially expressed after treatment with a drug or compound
Resource: https://clue.io/

Up-regulated or higher (114):
- GNB5 (G protein subunit beta 5)
- ITGB1BP1 (integrin subunit beta 1 binding protein 1)
- PMP22 (peripheral myelin protein 22)
- CCDC144A (coiled-coil domain containing 144A)
- RELB (RELB proto-oncogene, NF-kB subunit)
- KIAA0319L (KIAA0319 like)
- CDK18 (cyclin dependent kinase 18)
- SPICE1 (spindle and centriole associated protein 1)
- COPS7B (COP9 signalosome subunit 7B)
- CXCL11 (C-X-C motif chemokine ligand 11)
- CLASP2 (cytoplasmic linker associated protein 2)
- CALY (calcyon neuron specific vesicular protein)
- NR2F6 (nuclear receptor subfamily 2 group F member 6)
- PNLIPRP2 (pancreatic lipase related protein 2 (gene/pseudogene))
- CFAP45 (cilia and flagella associated protein 45)
- ZNF148 (zinc finger protein 148)
- DSG2 (desmoglein 2)
- NPBWR2 (neuropeptides B and W receptor 2)
- NAV2 (neuron navigator 2)
- CHMP2B (charged multivesicular body protein 2B)
- FZD9 (frizzled class receptor 9)
- CRYGB (crystallin gamma B)
- DNAJC9 (DnaJ heat shock protein family (Hsp40) member C9)
- IGFBP1 (insulin like growth factor binding protein 1)
- OR10J1 (olfactory receptor family 10 subfamily J member 1)
- ELP4 (elongator acetyltransferase complex subunit 4)
- SPP1 (secreted phosphoprotein 1)
- KBTBD11 (kelch repeat and BTB domain containing 11)
- CTNNAL1 (catenin alpha like 1)
- TRIM13 (tripartite motif containing 13)
- ITGB3 (integrin subunit beta 3)
- KLHL26 (kelch like family member 26)
- CRK (CRK proto-oncogene, adaptor protein)
- PSORS1C2 (psoriasis susceptibility 1 candidate 2)
- MSH6 (mutS homolog 6)
- RFC5 (replication factor C subunit 5)
- MYCBP2 (MYC binding protein 2)
- IL16 (interleukin 16)
- PCNA (proliferating cell nuclear antigen)
- CLCN7 (Cl-/H+ antiporter 7)
- NAXD (NAD(P)HX dehydratase)
- TBC1D1 (TBC1 domain family member 1)
- DLGAP1 (DLG associated protein 1)
- TAPBPL (TAP binding protein like)
- KAZN (kazrin, periplakin interacting protein)
- ALDOA (aldolase, fructose-bisphosphate A)
- COL4A3 (collagen type IV alpha 3 chain)
- BATF (basic leucine zipper ATF-like transcription factor)
- NFKBIB (NFKB inhibitor beta)
- COPS8 (COP9 signalosome subunit 8)
- MAP7 (microtubule associated protein 7)
- GMNN (geminin DNA replication inhibitor)
- ALG12 (ALG12 alpha-1,6-mannosyltransferase)
- HBS1L (HBS1 like translational GTPase)
- ALOX5AP (arachidonate 5-lipoxygenase activating protein)
- CHRNA2 (cholinergic receptor nicotinic alpha 2 subunit)
- KDM4A (lysine demethylase 4A)
- ABL1 (ABL proto-oncogene 1, non-receptor tyrosine kinase)
- AMZ2 (archaelysin family metallopeptidase 2)
- TALDO1 (transaldolase 1)
- ZXDB (zinc finger X-linked duplicated B)
- CLTA (clathrin light chain A)
- CXCR5 (C-X-C motif chemokine receptor 5)
- NOTCH1 (notch receptor 1)
- DLGAP4 (DLG associated protein 4)
- MLEC (malectin)
- HTR5A (5-hydroxytryptamine receptor 5A)
- MEAK7 (MTOR associated protein MEAK7)
- KCNMA1 (potassium calcium-activated channel subfamily M alpha 1)
- CACYBP (calcyclin binding protein)
- CEP104 (centrosomal protein 104)
- CR2 (complement C3d receptor 2)
- ABI2 (abl interactor 2)
- CBFA2T2 (CBFA2/RUNX1 partner transcriptional co-repressor 2)
- YME1L1 (YME1 like 1 ATPase)
- CHRND (cholinergic receptor nicotinic delta subunit)
- MAGI1 (membrane associated guanylate kinase, WW and PDZ domain containing 1)
- ZNF329 (zinc finger protein 329)
- CASKIN2 (CASK interacting protein 2)
- CDK2 (cyclin dependent kinase 2)
- BTF3P11 (basic transcription factor 3 pseudogene 11)
- ATP1B1 (ATPase Na+/K+ transporting subunit beta 1)
- RPL39L (ribosomal protein L39 like)
- EP400 (E1A binding protein p400)
- KLHL9 (kelch like family member 9)
- PMAIP1 (phorbol-12-myristate-13-acetate-induced protein 1)
- CRISP3 (cysteine rich secretory protein 3)
- CTSE (cathepsin E)
- GABPB1 (GA binding protein transcription factor subunit beta 1)
- CIZ1 (CDKN1A interacting zinc finger protein 1)
- EPRS1 (glutamyl-prolyl-tRNA synthetase 1)
- CHRDL1 (chordin like 1)
- C2CD5 (C2 calcium dependent domain containing 5)
- KLHL20 (kelch like family member 20)
- HAVCR1 (hepatitis A virus cellular receptor 1)
- FBXO9 (F-box protein 9)
- CLPX (caseinolytic mitochondrial matrix peptidase chaperone subunit X)
- ARHGAP28 (Rho GTPase activating protein 28)
- GNAT1 (G protein subunit alpha transducin 1)
- CA12 (carbonic anhydrase 12)
- LIMK2 (LIM domain kinase 2)
- CDC25C (cell division cycle 25C)
- CHAC1 (ChaC glutathione specific gamma-glutamylcyclotransferase 1)
- FRS2 (fibroblast growth factor receptor substrate 2)
- BIRC5 (baculoviral IAP repeat containing 5)
- GRM1 (glutamate metabotropic receptor 1)
- CD4 (CD4 molecule)
- IPPK (inositol-pentakisphosphate 2-kinase)
- AOX1 (aldehyde oxidase 1)
- ANAPC5 (anaphase promoting complex subunit 5)
- GHR (growth hormone receptor)
- GPR12 (G protein-coupled receptor 12)
- EPS8 (EGFR pathway substrate 8, signaling adaptor)
- ALDH9A1 (aldehyde dehydrogenase 9 family member A1)

Down-regulated or lower (44):
- ABCA5 (ATP binding cassette subfamily A member 5)
- ADCY2 (adenylate cyclase 2)
- ADSL (adenylosuccinate lyase)
- AGL (amylo-alpha-1,6-glucosidase and 4-alpha-glucanotransferase)
- AQP1 (aquaporin 1 (Colton blood group))
- ARFRP1 (ARF related protein 1)
- ARHGAP15 (Rho GTPase activating protein 15)
- ARHGAP19 (Rho GTPase activating protein 19)
- ARHGAP22 (Rho GTPase activating protein 22)
- ARID1A (AT-rich interaction domain 1A)
- ARID5B (AT-rich interaction domain 5B)
- ARL4C (ARF like GTPase 4C)
- ATP2A3 (ATPase sarcoplasmic/endoplasmic reticulum Ca2+ transporting 3)
- ATP9B (ATPase phospholipid transporting 9B)
- BABAM2 (BRISC and BRCA1 A complex member 2)
- BBX (BBX high mobility group box domain containing)
- BRD7 (bromodomain containing 7)
- C2 (complement C2)
- CASP1 (caspase 1)
- CENPS (centromere protein S)
- CEP135 (centrosomal protein 135)
- CEP57 (centrosomal protein 57)
- CLDN7 (claudin 7)
- COL8A1 (collagen type VIII alpha 1 chain)
- CPS1 (carbamoyl-phosphate synthase 1)
- CPS1-IT1 (CPS1 intronic transcript 1)
- DEPDC1 (DEP domain containing 1)
- DFFB (DNA fragmentation factor subunit beta)
- DHRS2 (dehydrogenase/reductase 2)
- DPYD (dihydropyrimidine dehydrogenase)
- DSCR4 (Down syndrome critical region 4)
- FOXG1 (forkhead box G1)
- GHITM (growth hormone inducible transmembrane protein)
- GRTP1 (growth hormone regulated TBC protein 1)
- H3C11 (H3 clustered histone 11)
- KCTD5 (potassium channel tetramerization domain containing 5)
- PTPN1 (protein tyrosine phosphatase non-receptor type 1)
- PUM2 (pumilio RNA binding family member 2)
- PVRIG (PVR related immunoglobulin domain containing)
- RC3H2 (ring finger and CCCH-type domains 2)
- REX1BD (required for excision 1-B domain containing)
- UBE3B (ubiquitin protein ligase E3B)
- XBP1 (X-box binding protein 1)
- ZNF821 (zinc finger protein 821)
